Organism: Homo sapiens
Source: Enrichr library LINCS L1000 Chem Pert
Set type: genes differentially expressed after treatment with a drug or compound
Resource: https://clue.io/

Up-regulated or higher (29):
- ADGRG6 (adhesion G protein-coupled receptor G6)
- CAPN3 (calpain 3)
- CTBP2 (C-terminal binding protein 2)
- CTSG (cathepsin G)
- DEFA4 (defensin alpha 4)
- FBP1 (fructose-bisphosphatase 1)
- FHL1 (four and a half LIM domains 1)
- KANK1 (KN motif and ankyrin repeat domains 1)
- LPIN1 (lipin 1)
- MAGEA3 (MAGE family member A3)
- MAGEA6 (MAGE family member A6)
- MBNL2 (muscleblind like splicing regulator 2)
- MEIS1 (Meis homeobox 1)
- NFIB (nuclear factor I B)
- NUCB2 (nucleobindin 2)
- OLFM4 (olfactomedin 4)
- PDZK1 (PDZ domain containing 1)
- PRR7 (proline rich 7, synaptic)
- PXDN (peroxidasin)
- RRAGD (Ras related GTP binding D)
- SFRP1 (secreted frizzled related protein 1)
- SLC6A14 (solute carrier family 6 member 14)
- SPTBN1 (spectrin beta, non-erythrocytic 1)
- STC1 (stanniocalcin 1)
- STC2 (stanniocalcin 2)
- TNS1 (tensin 1)
- UGT2B28 (UDP glucuronosyltransferase family 2 member B28)
- VDAC1 (voltage dependent anion channel 1)
- WIPI1 (WD repeat domain, phosphoinositide interacting 1)

Down-regulated or lower (26):
- PLK1 (polo like kinase 1)
- STAB1 (stabilin 1)
- CCNA2 (cyclin A2)
- SERPINA5 (serpin family A member 5)
- HNMT (histamine N-methyltransferase)
- NRIP3 (nuclear receptor interacting protein 3)
- SDC2 (syndecan 2)
- TUBB2A (tubulin beta 2A class IIa)
- RNASE1 (ribonuclease A family member 1, pancreatic)
- CDC45 (cell division cycle 45)
- CP (ceruloplasmin)
- SAT1 (spermidine/spermine N1-acetyltransferase 1)
- LPAR6 (lysophosphatidic acid receptor 6)
- TMEM14A (transmembrane protein 14A)
- CD2 (CD2 molecule)
- AMIGO2 (adhesion molecule with Ig like domain 2)
- F3 (coagulation factor III, tissue factor)
- HBEGF (heparin binding EGF like growth factor)
- SKP1 (S-phase kinase associated protein 1)
- NELL2 (neural EGFL like 2)
- F13A1 (coagulation factor XIII A chain)
- RGCC (regulator of cell cycle)
- LUM (lumican)
- DOCK4 (dedicator of cytokinesis 4)
- AKAP7 (A-kinase anchoring protein 7)
- EMP1 (epithelial membrane protein 1)

Gene set: LJP008 MCF7 24H-ABT-737-10
